# LJP006 HCC515 24H-afatinib-0.12

Organism: Homo sapiens
Source: Enrichr library LINCS L1000 Chem Pert
Set type: genes differentially expressed after treatment with a drug or compound
Resource: https://clue.io/

Up-regulated or higher (70):
- ABAT (4-aminobutyrate aminotransferase)
- ADGRG6 (adhesion G protein-coupled receptor G6)
- AGR2 (anterior gradient 2, protein disulphide isomerase family member)
- ALDH1A1 (aldehyde dehydrogenase 1 family member A1)
- ANOS1 (anosmin 1)
- ARMCX1 (armadillo repeat containing X-linked 1)
- ARMCX6 (armadillo repeat containing X-linked 6)
- ASPN (asporin)
- BHLHE41 (basic helix-loop-helix family member e41)
- CCDC92 (coiled-coil domain containing 92)
- CDK19 (cyclin dependent kinase 19)
- CFB (complement factor B)
- CHI3L1 (chitinase 3 like 1)
- COBLL1 (cordon-bleu WH2 repeat protein like 1)
- COL8A2 (collagen type VIII alpha 2 chain)
- CRABP1 (cellular retinoic acid binding protein 1)
- CXCL5 (C-X-C motif chemokine ligand 5)
- DEFB1 (defensin beta 1)
- FARP1 (FERM, ARH/RhoGEF and pleckstrin domain protein 1)
- FGB (fibrinogen beta chain)
- GPC3 (glypican 3)
- GPX3 (glutathione peroxidase 3)
- H1-2 (H1.2 linker histone, cluster member)
- H2AC6 (H2A clustered histone 6)
- H2BC5 (H2B clustered histone 5)
- HMGCS1 (3-hydroxy-3-methylglutaryl-CoA synthase 1)
- HMOX1 (heme oxygenase 1)
- HSPA1A (heat shock protein family A (Hsp70) member 1A)
- JUP (junction plakoglobin)
- LCN2 (lipocalin 2)
- MAGED1 (MAGE family member D1)
- MAGED2 (MAGE family member D2)
- MAP2K5 (mitogen-activated protein kinase kinase 5)
- MT1F (metallothionein 1F)
- MUC1 (mucin 1, cell surface associated)
- MXRA5 (matrix remodeling associated 5)
- NEAT1 (nuclear paraspeckle assembly transcript 1)
- NEBL (nebulette)
- NEFH (neurofilament heavy chain)
- NEU1 (neuraminidase 1)
- NUPR1 (nuclear protein 1, transcriptional regulator)
- PAPSS2 (3'-phosphoadenosine 5'-phosphosulfate synthase 2)
- PFKL (phosphofructokinase, liver type)
- PIR (pirin)
- PLIN2 (perilipin 2)
- PPL (periplakin)
- PSMB8 (proteasome 20S subunit beta 8)
- RETREG1 (reticulophagy regulator 1)
- RNASE4 (ribonuclease A family member 4)
- S100A8 (S100 calcium binding protein A8)
- S100P (S100 calcium binding protein P)
- SAT1 (spermidine/spermine N1-acetyltransferase 1)
- SCNN1A (sodium channel epithelial 1 subunit alpha)
- SGCE (sarcoglycan epsilon)
- SLC1A1 (solute carrier family 1 member 1)
- SOD2 (superoxide dismutase 2)
- SULT1A1 (sulfotransferase family 1A member 1)
- SULT1C2 (sulfotransferase family 1C member 2)
- TFAP2A (transcription factor AP-2 alpha)
- TMC5 (transmembrane channel like 5)
- TNFAIP2 (TNF alpha induced protein 2)
- TNS3 (tensin 3)
- TOX3 (TOX high mobility group box family member 3)
- TPP1 (tripeptidyl peptidase 1)
- TTC3 (tetratricopeptide repeat domain 3)
- TTC39A (tetratricopeptide repeat domain 39A)
- USP6NL (USP6 N-terminal like)
- VAV3 (vav guanine nucleotide exchange factor 3)
- XBP1 (X-box binding protein 1)
- ZNF91 (zinc finger protein 91)

Down-regulated or lower (57):
ADORA2B, ALDH1A3, ANP32E, ANXA1, AREG, C7, CCL19, CCNB2, CCND1, CD69, CDC25A, CDC25B, CDC42EP3, CDC6, CEP55, CTNNAL1, DSCC1, DUSP4, DUSP5, DUSP6, E2F2, EEF1A2, EGR3, FAM3C, FOSL1,
GINS2, GYPC, HBEGF, HOPX, IER3, IGFBP2, IGFBP3, IGFBP6, JADE2, JUN, KLF4, MAD2L1, MRPL12, MYBL1, MYC, NETO2, NT5E, PGAM1, PHLDA1, PHLDA2, PSPH, RAMP1, RFC2, RFC3, RRM2,
SFRP1, STK17A, SUV39H1, TIAM1, TRIP13, UPP1, VCAN
